GSE234637 2 V 0 CYTARABINE HUMAN
Homo sapiens, Enrichr library RummaGEO DrugPerturbations 2025

Study: GSE234637
Set type: genes differentially expressed after treatment with a drug or compound
Resource: https://rummageo.com/

Up-regulated or higher (1305):
ABCA5, ABCD2, ABCG1, ABHD2, ABRAXAS1, ACAP1, ACBD6, ACBD7, ACSL3, ACTG1, ADA2, ADAD2, ADAM10, ADAMTS18, ADAR, ADARB1, ADD2, ADD3, ADGRA3, ADGRL1, AEBP1, AGAP1, AIDA, AK3, AK4,
AKAP1, AKAP8, AKR1A1, AKT1, AKT2, ALAD, ALCAM, ALDH16A1, ALDH1A1, ALDH3A2, ALDH5A1, ALDOC, AMOT, AMOTL1, ANK1, ANKDD1A, ANKH, ANKLE2, ANKRD18A, ANKRD33B, ANKRD63, ANTXR1, ANXA6, AP1S1, AP2B1,
APBA1, APCDD1, APOBEC3B, APOBEC3C, APOBEC3F, APOBEC3G, APOBEC3H, APOL1, APOL6, APP, ARFGAP3, ARHGAP32, ARHGAP45, ARHGAP9, ARHGDIB, ARHGEF12, ARHGEF2, ARHGEF3, ARHGEF5, ARHGEF6, ARL4C, ARL6IP4, ARL6IP5, ARMC5, ARMH4,
ARPC5, ARPP21, ARSA, ARSG, ASB1, ASPNAT, ATF5, ATF6B, ATL3, ATOSB, ATP1B1, ATP2A3, ATP2B4, ATP8B2, ATP9A, ATRNL1, ATXN1, AVPI1, B3GALT4, B3GAT3, B4GALNT3, BACH2, BAIAP2L1, BASP1, BATF3,
BCHE, BCL2, BCL2L11, BCL6, BCL9, BEND3, BEX2, BHLHE41, BICD1, BICD2, BID, BIN1, BLOC1S1, BMP2K, BMPR1A, BRI3BP, BRME1, BSDC1, BSND, BTNL9, BUB3, C12orf57, C12orf75, C14orf132, C17orf100,
C1orf115, C1QTNF3, C1R, C21orf58, C22orf15, C4orf46, C6orf132, C6orf141, CA5B, CABLES2, CACUL1, CADM1, CADPS2, CALCOCO1, CALCOCO2, CALHM5, CALM1, CALM2, CAMK2D, CAMK4, CAND1, CAPN1, CARD19, CARHSP1, CARMIL1,
CASP2, CAV1, CBR3, CBX1, CBX2, CBX3, CBX5, CBX6, CCDC149, CCDC69, CCDC81, CCM2L, CCN2, CCNA1, CCNDBP1, CCNG2, CCNJL, CCSAP, CD22, CD37, CD38, CD47, CD48, CD53, CD59,
CD6, CD70, CD79A, CD81, CD96, CDC42BPA, CDC42SE2, CDH2, CDK13, CDK14, CDK16, CDK2, CDK20, CDK2AP1, CDK2AP2, CDK6, CDK9, CDKN2A, CDKN2C, CEACAM21, CELF5, CELSR2, CEMIP2, CENPB, CENPF,
CENPI, CENPN, CENPP, CEP70, CEP78, CEP85, CEP85L, CERK, CERS3, CERS4, CERS6, CFLAR, CGN, CHD3, CHI3L2, CHML, CHORDC1, CHRDL1, CHRM4, CHST11, CIAO2B, CIB2, CILK1, CLCN5, CLEC11A,
CLEC9A, CLMN, CLSTN1, CLTC, CMTM7, CMTM8, CNNM3, CNOT9, CNPY3, CNRIP1, CNTD1, COA3, COBL, COL1A1, COL9A3, COMMD4, COMTD1, COPS7B, COQ8A, CORO1A, CORO2B, CPAMD8, CPNE1, CPNE8, CPSF6,
CRACD, CRELD2, CRTAP, CRYBG2, CSF2RB, CSPG4, CTAGE8, CTNNBL1, CTSA, CTSC, CUTA, CUX1, CXCR4, CXXC1, CXXC4, CYB5B, CYFIP2, CYLD, CYP26B1, CYP2B6, CYP2C8, CYP4F11, CYP51A1, CYSLTR2, CYSTM1,
CYTH2, DACT1, DAG1, DARS2, DAZAP2, DBN1, DBNL, DCAF12, DCAF6, DCHS2, DDAH2, DDIAS, DDR1, DDX46, DEF6, DENND2D, DERL3, DHX40, DHX57, DIAPH1, DIDO1, DIPK1A, DLG1, DMD, DMRT2,
DNAJB6, DNM1L, DNTTIP2, DOCK1, DOCK10, DOCK2, DOK7, DPF3, DPY19L2, DPYD, DPYSL3, DSTN, DUSP4, DUSP6, DYNLT3, EBF1, ECHDC3, ECHS1, EEF2K, EFR3B, EGFLAM, EGLN1, EHBP1L1, EID3, EIF2AK2,
EIF4A2, ELAVL1, ELK4, ELL3, ELOVL2, ELOVL6, EMB, EMC4, EMILIN1, EMX1, ENO2, ENTPD1, EPB41L2, EPDR1, EPHB6, ERAP1, ERC2, ERCC1, ERCC6L, ERG, ERMP1, ERRFI1, ESAM, ESRP1, ESYT1,
ETNK2, ETS1, ETS2, ETV5, EVI2B, EWSR1, EXOC2, EYA3, EYA4, EZH1, EZH2, FAABTP, FAM107B, FAM111B, FAM117B, FAM168A, FAM184A, FAM20B, FAM3C, FAM89B, FANCI, FAT4, FBN2, FBXL4, FBXL5,
FBXL7, FBXO25, FBXO44, FBXO46, FBXW2, FCRLA, FDPS, FEN1, FGD4, FGF17, FGFBP2, FIG4, FKBP10, FLNA, FMNL1, FMNL3, FMOD, FN1, FNBP1, FOXD1, FOXF2, FOXK1, FOXN3, FOXO6, FRAS1,
FRMD4B, FRMPD1, FSTL3, FUNDC2, FUT3, FUT8, FYN, FZD7, FZD8, G3BP2, GABARAP, GADD45A, GADD45B, GALM, GALNT10, GALNT14, GALNTL6, GAS1, GCDH, GCH1, GCNT1, GCSH, GDF11, GGT7, GHR,
GLDC, GLG1, GLMP, GLO1, GLUL, GM2A, GMFG, GNAI1, GNAZ, GNB5, GNG4, GNG7, GNPDA1, GNPTAB, GOLM2, GPAM, GPC1, GPR157, GPR160, GPR174, GPR18, GPR45, GPX4, GRAMD1B, GRAMD1C,
GREM1, GRHPR, GRN, GSDME, GSK3B, GTF2IRD2B, GUCA1ANB-GUCA1A, GYPC, H2AX, H2AZ2, H3C7, HAAO, HADHB, HAGH, HBP1, HCRTR1, HDAC9, HDHD5, HEBP2, HERPUD1, HIP1, HIP1R, HLA-DMA, HLA-DQB2, HLA-DRA,
HLA-F, HMG20B, HMGB2, HMGCR, HMGCS1, HMGN1, HMGN2, HMGN4, HNRNPA0, HNRNPA1, HNRNPF, HOMER2, HOPX, HPS6, HPSE, HS6ST1, HSD3B2, HSDL1, HSH2D, HSPA1L, HSPA8, HTR1F, HUNK, ICAM2, ICE1,
ID3, IDH1, IFI16, IFI27L2, IFI44, IFI44L, IFITM1, IFITM2, IFNAR2, IFT27, IFT70A, IGFBP4, IGFBP7, IGLL1, IGSF3, IGSF8, IKZF2, IKZF4, IL17RA, IL2RG, IL31RA, IL7R, ILF3, IMPA2, ING4,
INHBB, INKA2, INPP5F, INSIG1, INSIG2, INSR, INTS6L, IQGAP1, IQGAP2, IRAG2, IRF1, IRF2BP2, IRF4, IRF8, IRS1, ISY1-RAB43, ITGA2, ITGA4, ITGA5, ITGB1, ITGB7, ITPKA, ITPR2, IVNS1ABP, JADE2,
JAK1, JAK3, JAKMIP2, JARID2, JCHAIN, JUP, KAT14, KAT8, KCNA3, KCNAB2, KCNMA1, KCNMB1, KCNMB3, KCNMB4, KCNN4, KCNS3, KCTD1, KCTD17, KCTD7, KDM3B, KHDC1, KHDRBS1, KIF16B, KIFC1, KLF13,
KLF8, KLHDC3, KLHL23, KLHL24, KLHL5, KLK1, KLRK1, LAGE3, LAMB4, LAMTOR5, LANCL3, LAPTM4A, LARP6, LATS2, LCK, LDLR, LEF1, LEPROT, LGALS12, LGALS3BP, LGALS9, LIMCH1, LIME1, LIMK1, LIPC,
LIPE, LITAF, LLGL1, LMBR1, LMCD1, LMNB1, LMO4, LNPEP, LPAR5, LPCAT4, LPIN1, LPXN, LRFN2, LRIG1, LRRC42, LRRK2, LRRN1, LSM14B, LSM7, LTBP1, LUC7L, LXN, LY6E, LZTS1, M6PR,
MACROD1, MACROD2, MACROH2A1, MAD2L2, MAGED1, MAGEF1, MAP3K6, MAPK13, MAPKAP1, MARCHF3, MARCHF8, MARCKSL1, MAT2A, MATR3, MAZ, MBD4, MBD6, MCAM, MCOLN1, MCU, MCUB, MECOM, MED17, MEF2B, MEF2D,
MEI1, MELTF, MEST, METAP2, METRN, METTL9, MEX3B, MFAP3L, MFGE8, MFSD6, MGAT4A, MGAT5, MIER2, MINDY2, MISP3, MLIP, MLLT11, MMAB, MMD, MMP1, MMP16, MMP24OS, MOB1A, MOCS3, MOGAT1,
MOGAT3, MOGS, MORF4L1, MPC1, MPC2, MPG, MPIG6B, MPP2, MPP3, MPP7, MPRIP, MPZL1, MREG, MS4A1, MSH6, MSI2, MSL2, MSL3, MSMO1, MT2A, MTARC2, MTCL1, MTCL2, MTMR1, MTMR4,
MXD3, MXD4, MXI1, MYADM, MYB, MYH10, MYH15, MYL12A, MYL12B, MYL6, MYLK2, MYO10, MYO1D, MYO1G, MYORG, MZB1, MZT2A, NACC1, NADK2, NAE1, NAGK, NANOS1, NAP1L4, NCAPG, NCAPH,
NCF1, NCF4, NCS1, NDRG2, NDUFAF3, NDUFB6, NECTIN1, NEDD9, NELL1, NETO2, NEURL1B, NFATC2, NFS1, NFYA, NHEJ1, NHP2, NIBAN3, NICN1, NIN, NIPSNAP3A, NLGN2, NLRP2B, NMT2, NOA1, NOG,
NONO, NPC1, NPC2, NPEPL1, NPEPPS, NR4A2, NRBP1, NRDE2, NREP, NRF1, NRGN, NRM, NRROS, NSMCE4A, NTRK1, NUBP2, NUCB2, NUDT11, NUDT3, NUDT8, NUMA1, NUP160, NUP43, NUSAP1, NXN,
OAT, OCA2, OCIAD2, OFD1, ONECUT2, OR11H7, OR2D2, ORAI2, ORMDL3, OSBPL5, OSR2, OST4, OXER1, P2RX1, PABPC4, PABPN1, PAFAH1B3, PALS2, PANX1, PARD3, PARP1, PARP14, PARP15, PATE4, PATJ,
PAX5, PBDC1, PBXIP1, PCNA, PCP4L1, PDCD4, PDE4DIP, PDK3, PDLIM1, PDXDC1, PEG10, PELI1, PELI3, PER3, PFN1, PGBD2, PHACTR4, PHC2, PHLDA2, PHLDB2, PHLPP1, PHTF1, PIGX, PIH1D1, PIK3R3,
PIMREG, PITPNM3, PKNOX1, PKP4, PLA2G10, PLCG1, PLEKHA6, PLEKHG2, PLIN3, PLOD2, PLSCR3, PLXNC1, PLXND1, PMF1-BGLAP, PML, PNKP, PNPLA6, POGK, POLGARF, POLH, POLR1B, POLR2A, POLR2B, POMGNT1, POMGNT2,
POTEF, POU2AF1, PPAN-P2RY11, PPARA, PPDPF, PPHLN1, PPIA, PPIL3, PPIP5K1, PPM1H, PPP1R13B, PPP1R16B, PPP1R3E, PPP1R9B, PPP2R5A, PPP2R5C, PPP4R1, PPY, PRCP, PRDM11, PRG2, PRICKLE2, PRIM2, PRKAR1B, PRKCQ,
PRKD2, PRKX, PRMT2, PRMT8, PROM1, PRR29, PRSS12, PRSS16, PSMA2, PSTPIP1, PTEN, PTGER4, PTK7, PTMA, PTP4A2, PTPN13, PTPRB, PTPRCAP, PTPRK, PTPRR, PTTG1, PWWP3A, PXDN, PYGO1, QPCTL,
RAB11FIP4, RAB11FIP5, RAB31, RAB38, RAB5B, RAB6C, RAB8A, RAB9B, RABGAP1, RABGAP1L, RAC2, RAD54L, RALGPS1, RAN, RAPGEF2, RASA4B, RASGRP1, RASSF2, RBBP4, RBCK1, RBL2, RBM12, RBM15B, RBX1, RCAN3,
RCC2, REC8, REEP1, RELL1, RENBP, REP15, RETREG1, RFTN1, RFX5, RGS3, RHEBL1, RIBC2, RIMBP3, RIMKLA, RIMS3, RIOX1, RIPK3, RIPOR2, RMC1, RNASEH1, RNASEH2C, RND3, RNF125, RNF130, RNF138,
RNF144A, RNF152, RNF26, RNF4, ROBO1, ROCK1, ROGDI, RPL15, RPL31, RPL34, RPL36A, RPL39, RPS28, RRAGD, RRBP1, RRM2, RTN3, RTN4, RTN4R, RTN4RL1, RUNX1, RUNX2, S100A1, S100A10, S100A11,
S100A9, SAMD1, SAMHD1, SAP30, SATB1, SAXO4, SBF1, SC5D, SCD5, SCML1, SCML4, SCN3A, SCN3B, SCPEP1, SCRN2, SDHC, SDK1, SEC61A1, SELENON, SELENOT, SEMA3F, SEMA4B, SEMA4C, SEPTIN1, SEPTIN11,
SEPTIN6, SEPTIN7, SESN1, SESN3, SFXN2, SGK1, SGPL1, SGSM3, SH2D3A, SH2D3C, SH3GLB2, SH3YL1, SHANK1, SHISA4, SIAH2, SIGIRR, SIN3A, SINHCAF, SLAMF1, SLC12A5, SLC12A6, SLC12A8, SLC16A7, SLC18B1, SLC22A16,
SLC25A1, SLC25A39, SLC27A1, SLC27A2, SLC27A3, SLC29A2, SLC2A13, SLC35B2, SLC39A6, SLC41A1, SLC43A2, SLC44A1, SLC44A2, SLC44A5, SLC4A8, SLC6A20, SLC71A1, SLC7A3, SLC7A8, SLC8A3, SLFN13, SLFN5, SLTM, SMAD2, SMAD3,
SMAP1, SMARCC2, SMC1B, SMC3, SMIM29, SNAPC3, SNCA, SNRNP48, SNRNP70, SNRPN, SNX10, SNX20, SNX22, SOAT2, SORBS2, SORCS2, SORT1, SOWAHD, SOX11, SOX12, SOX4, SPATA24, SPATA31H1, SPC25, SPHK1,
SPINK2, SPINT1, SPNS3, SPRY1, SPTBN1, SPTLC2, SRD5A3, SREBF1, SRGAP1, SRPRA, SS18, SSBP2, SSC5D, SSR2, ST6GAL1, ST8SIA4, ST8SIA5, STAP1, STAT2, STIM1, STK17A, STK17B, STK38, STK39, STMN1,
STOX1, STS, STT3B, STXBP1, SUMO2, SUN2, SUPT16H, SUPT3H, SUSD3, SVIL, SYCE2, SYK, SYNE1, SYNGR1, SYPL1, SYT12, SYVN1, SZRD1, TAF15, TAL1, TANGO2, TASL, TASOR, TBC1D16, TBPL1,
TBXAS1, TCAF1, TCEAL8, TCF12, TCF19, TCF20, TCF7, TCF7L1, TCFL5, TCL1A, TDRD12, TENT5A, TES, TESMIN, TESPA1, TFAM, TFDP2, TGFBR2, TGIF1, THBS4, THRA, TIAM1, TIFA, TIMELESS, TJP2,
TLCD5, TLDC2, TLE1, TLE4, TLR10, TMBIM6, TMCO1, TMED10, TMEM106C, TMEM123, TMEM131L, TMEM156, TMEM164, TMEM184B, TMEM225B, TMEM237, TMEM238, TMEM256, TMEM263, TMEM63B, TMEM97, TMSB10, TMSB15B, TMSB4X, TMT1A,
TMX4, TNFAIP1, TNFRSF13C, TNFRSF21, TNNT1, TOM1L1, TOMM5, TOX, TP53AIP1, TPM4, TPRG1L, TRA2B, TRAK2, TREML2, TREX2, TRIB2, TRIM14, TRIM22, TRIM25, TRIM26, TRIM38, TRIM47, TRIM5, TRIM56, TRIM58,
TRIM72, TRMT112, TRMT2B, TRMT9B, TRPV6, TSC22D4, TSPAN13, TSTD1, TTC16, TTC28, TTC3, TTC38, TTPA, TTPAL, TUBA1A, TUBA1B, TUBB, TXN2, TXNRD1, TYMS, TYSND1, UBAP2L, UBASH3B, UBE2E3, UBE2I,
UBE2L6, UBE2N, UBE2Q2, UBTF, UBXN10, UCP2, UGDH, UGT3A2, UGT8, UNC5B, UNC93B1, UQCC1, URI1, USF1, USF2, USP3, USP43, UXS1, UXT, VAMP3, VAT1, VAT1L, VAV3, VCL, VDAC1,
VGLL3, VIM, VKORC1, VMA21, VPREB1, VPREB3, VPS37B, WASF3, WDR6, WDTC1, WIPF1, WIPI1, WSB2, WWC3, XYLT1, YPEL1, YPEL3, YPEL5, ZAP70, ZBED1, ZBED3, ZBTB12, ZBTB18, ZC3H11A, ZC3H12D,
ZC3HAV1, ZDHHC14, ZFAND4, ZFP14, ZFP62, ZFYVE1, ZGPAT, ZMAT3, ZMYND8, ZNF112, ZNF121, ZNF217, ZNF367, ZNF385C, ZNF395, ZNF426, ZNF428, ZNF503, ZNF514, ZNF521, ZNF574, ZNF585B, ZNF618, ZNF695, ZNF711,
ZNF740, ZNF749, ZNF771, ZNF836, ZRANB2

Down-regulated or lower (1602):
ABCA3, ABCC4, ABHD10, ABHD13, ABHD4, ABR, ACACA, ACACB, ACER3, ACIN1, ACOD1, ACOT11, ACOT9, ACOX3, ACSF3, ACSS2, ACTA1, ACVR1B, ADAM28, ADAM9, ADAMTS3, ADAMTS7, ADAMTSL2, ADAMTSL4, ADAP1,
ADCY7, ADCY8, ADCY9, ADGRA2, ADGRB2, ADGRL3, ADO, ADORA2A, ADPRH, ADPRHL1, ADTRP, AEN, AFDN, AGO2, AGO4, AGTPBP1, AHCTF1, AIF1, AIRIM, AK5, AKAP11, AKAP8L, AKIP1, AKR1C1, AKR1E2,
ALAS1, ALDH3B1, ALG11, ALG5, ANAPC1, ANGPT1, ANGPT4, ANKHD1-EIF4EBP3, ANKRD12, ANKRD17, ANKRD26, ANKRD28, ANKRD42, ANKRD46, ANKRD54, ANO5, ANXA2, AP4E1, APAF1, APH1B, APLF, ARAP2, ARAP3, ARFGEF1, ARFGEF2,
ARG2, ARGLU1, ARHGAP10, ARHGAP18, ARHGAP19, ARHGAP22, ARHGEF10, ARHGEF10L, ARHGEF26, ARHGEF7, ARID3A, ARID3B, ARID4A, ARK2N, ARL11, ARMCX2, ARNT2, ARRB1, ARRDC3, ARRDC4, ARTN, ASAP1, ASB2, ASGR1, ASH2L,
ASIC2, ASMT, ASPH, ASPHD1, ASPHD2, ASTN1, ATAD1, ATAD2, ATAD2B, ATF3, ATG4D, ATP10A, ATP11A, ATP2B4, ATP6V0A1, ATP6V0A2, ATP6V1B2, ATP6V1C1, ATP8A2, ATPAF1, AUNIP, AURKA, AXIN1, AZIN1, BAG4,
BAHCC1, BANK1, BANP, BATF, BAZ2B, BBS4, BCL11B, BCL3, BCL7A, BEX3, BICC1, BIN3, BIRC3, BLNK, BLOC1S2, BLOC1S5, BLTP3A, BLVRA, BMP1, BMPR2, BMS1, BOP1, BORA, BPNT2, BRAF,
BRCA1, BRCA2, BRF2, BRPF3, BRSK1, BTBD1, BTBD3, BTBD6, BTN2A1, C1D, C1orf52, C1QTNF6, C1QTNF7, C3orf70, C5, C5orf34, C6orf47, C8orf33, CA12, CABLES1, CABP7, CACNA2D4, CAMK1, CAMK2N1, CAMK2N2,
CAPN5, CAPN7, CARD6, CARD9, CARM1, CARNS1, CARS1, CARS2, CASC3, CASD1, CASP8AP2, CATSPER1, CATSPERZ, CCDC137, CCDC169, CCDC174, CCDC191, CCDC25, CCDC40, CCDC74A, CCDC88A, CCL23, CCL4, CCNB1, CCNE1,
CCNI, CCNJ, CCNT1, CCP110, CCR2, CD109, CD209, CD28, CD33, CD52, CD68, CD86, CD9, CDC16, CDC20, CDC25A, CDC42EP3, CDK5RAP1, CDK8, CDKN2AIP, CDKN3, CDYL2, CEBPA, CENPE, CENPU,
CEP135, CEP162, CEP192, CEP290, CEP295, CEP83, CERT1, CES1, CFAP157, CFAP251, CFAP47, CFAP73, CFAP97, CHAMP1, CHCHD7, CHD1, CHD7, CHEK2, CHKA, CHLSN, CHMP2B, CHN1, CHRAC1, CIBAR1, CIDEB,
CKAP2, CLBA1, CLCC1, CLCNKA, CLDN12, CLDN7, CLEC14A, CLIP1, CLK4, CLN8, CMBL, CMTM3, CNGA4, CNIH4, CNKSR3, CNNM1, CNTN1, CNTRL, COCH, COG2, COG3, COG4, COG6, COL4A5, COL6A6,
COL7A1, COL8A1, COLEC11, COMMD5, COPS5, COQ3, COQ4, COQ5, COQ9, COX15, COX7B2, COX8C, CPAP, CPEB3, CPEB4, CPLANE1, CPSF1, CPT1A, CRAMP1, CREBBP, CRISPLD1, CRK, CROCC, CRYBG1, CSF1R,
CSF3, CSPP1, CSTA, CSTB, CSTPP1, CTC1, CTSB, CTSW, CTXND2, CUL4A, CUL5, CXXC5, CYBRD1, CYFIP1, CYRIA, CYSLTR1, CYTH1, CYTH3, DBF4B, DBH, DBNDD1, DBT, DCAF10, DCAF13, DCHS1,
DCLRE1A, DCP1A, DCPH1, DCTN4, DCUN1D2, DDI2, DDIT4L, DDN, DDO, DDX10, DDX56, DEF8, DEMA1, DENND2A, DENND3, DENND4A, DENND5A, DEPDC7, DGKA, DGKD, DGKH, DGKQ, DHRS12, DHRS9, DHX32,
DHX33, DHX37, DIAPH3, DIP2C, DIPK1B, DIS3, DIS3L2, DIXDC1, DLG5, DLGAP4, DLX1, DLX2, DMXL2, DNAAF11, DNAAF5, DNAJA3, DNAJB12, DNAJB2, DNAJC10, DNAJC16, DNAJC2, DNAJC22, DNAJC3, DNAJC5, DNMT3B,
DNTT, DOCK5, DOCK7, DOK2, DOK4, DOLPP1, DPEP2, DPF2, DPH1, DPH2, DPH6, DPP8, DPY19L4, DRC4, DSCAM, DSE, DTNA, DUS1L, DUS3L, DUSP12, DUSP16, DYNC1I1, DYNC2LI1, DYNLRB2, DYNLT2B,
E2F5, E2F8, EBAG9, EBPL, EDEM1, EDEM3, EDIL3, EFNA1, EFNB1, EGFL7, EGR3, EHD1, EIF3E, EIF4EBP1, EIF4ENIF1, EIF5, ELAVL4, ELMOD1, ELOF1, EMP1, ENC1, ENPP2, EP300, EP400, EPC1,
EPC2, EPHB4, ERCC5, ERI1, ERICH1, ERLIN2, ERO1A, ESCO2, ESD, ETFDH, ETV6, ETV7, EXOC6, EXOC6B, EXOC8, EXOSC8, FAM156B, FAM161B, FAM163B, FAM167A, FAM169A, FAM193A, FAM221A, FAM234A, FAM3A,
FAM53B, FAM53C, FAM78A, FAM91A1, FANCM, FARP1, FBLN1, FBLN5, FBRS, FBXO30, FBXO48, FBXW4, FBXW8, FCHSD1, FERMT2, FGF9, FGFR1, FHIP2B, FIBCD1, FILIP1L, FIZ1, FLAD1, FLG2, FLRT1, FLT1,
FMNL2, FNDC3A, FNIP2, FNTA, FOSL1, FOSL2, FOXH1, FOXL1, FOXO1, FOXO3B, FREM2, FSTL1, FSTL5, FTSJ3, GAA, GABRA4, GABRB1, GALC, GALE, GALK2, GALNT12, GALNT6, GALNT8, GALR2, GAS2L1,
GAS2L3, GATD3, GATM, GBP2, GCC2, GCFC2, GDAP1, GDPD1, GFER, GFUS, GGA3, GGACT, GHRL, GIMAP4, GIMAP6, GIMAP8, GJA3, GLIPR1, GLIPR2, GLIS2, GLRX2, GLT8D1, GMEB2, GNA11, GNA12,
GNA15, GNG12, GOLT1A, GON4L, GON7, GORASP1, GOSR1, GPALPP1, GPAT4, GPATCH4, GPATCH8, GPCPD1, GPNMB, GPR132, GPR35, GPR75-ASB3, GPR84, GPRC5C, GPSM1, GPT2, GRK7, GRM2, GRPEL2, GSDMD, GTF2E2,
GTF2F2, GTF2H3, GTF3A, GUF1, GYS1, H2AJ, H2BC21, HACE1, HAUS6, HCFC2, HEATR1, HERC4, HEY1, HFE, HGSNAT, HIC2, HIVEP3, HLA-B, HMBS, HMGCL, HMGXB3, HMHB1, HMMR, HMX3, HNF4G,
HNRNPH1, HOOK3, HOXA1, HOXC6, HOXD13, HS1BP3, HSD11B2, HSF1, HSPA9, HSPB7, HSPB9, HSPG2, HSPH1, HTRA3, IBA57, ICA1L, ID2, IFFO2, IFNLR1, IFRD1, IFT56, IFT74, IFT88, IGLL5, IGSF9B,
IKZF3, IL13RA1, IL1RN, IL21R, IL3RA, IL4R, IL6R, IMP4, IMPA1, IMPACT, INF2, INO80, INPP5A, INPP5D, INSM1, INTS10, INTS6, INTS8, IPCEF1, IPO5, IQANK1, IQCB1, IQCC, IQSEC2, IRAK2,
IRS2, ISL2, ITCH, ITGA10, ITGA11, ITGA7, ITGA9, ITGAE, ITGAL, ITGAV, ITGAX, ITGB8, ITM2B, ITPA, ITPR3, ITPRIPL2, JAML, JPH2, JUN, KANSL2, KAT6A, KATNAL1, KATNAL2, KBTBD11, KBTBD6,
KBTBD7, KCNA5, KCND1, KCNH8, KCNJ2, KCNK17, KCNK3, KCNQ3, KCTD12, KCTD9, KDM2A, KDM5C, KDM6A, KDM7A, KIAA0513, KIAA1549, KIAA1671, KIDINS220, KIF13A, KIF13B, KIF18A, KIF21B, KIF2C, KIF7, KLF10,
KLF3, KLF6, KLF7, KLHL13, KLHL2, KLHL6, KLRF2, KMT5A, KMT5B, KRABD3, KRABD5, KREMEN1, KRT18, KRTAP11-1, KRTAP5-11, KTI12, LACTB, LAIR1, LAMA5, LAMP1, LAPTM4B, LARP4B, LARS1, LATS1, LBHD1,
LETM2, LGALS1, LGALS8, LGMN, LGR6, LIAS, LIG4, LILRA1, LILRB1, LILRB2, LIMA1, LIMK2, LIN28B, LIN9, LLGL1, LMBRD2, LMO2, LMTK3, LOC102724023, LOC102724560, LONRF3, LPAR4, LRFN3, LRG1, LRIF1,
LRP12, LRPPRC, LRRC2, LRRC24, LRRC27, LRRC40, LRRC56, LRRCC1, LSM1, LSP1, LTBR, LTN1, LUZP1, LYL1, LYZ, LZTFL1, MAD2L1BP, MAGEB2, MAGED4B, MAK16, MAP2K5, MAP4K3, MAP6D1, MAP9, MAPK11,
MAPK12, MARCKS, MARK3, MARS1, MBOAT1, MBTPS2, MCAT, MCEE, MCM4, MCOLN2, MCPH1, MDC1, MED12, MED13, MED29, MED4, MEF2A, MEFV, MEIS2, METAP1, MFAP2, MFSD8, MGA, MIB2, MICU2,
MICU3, MIIP, MINDY3, MITF, MKLN1, MKNK1, MLC1, MLKL, MLLT10, MMP13, MMP15, MMP17, MMS22L, MOB3A, MOCS1, MOK, MORC3, MPDU1, MPHOSPH8, MPP3, MPZ, MRM1, MRM3, MROH6, MRPL13,
MRPL15, MRPL38, MRPL41, MRPL49, MRPL57, MRPS18B, MRPS31, MRPS33, MRPS35, MRTO4, MSANTD3-TMEFF1, MTARC1, MTBP, MTCH1, MTDH, MTERF3, MTHFD1L, MTHFSD, MTIF2, MTMR10, MTMR6, MTMR9, MTO1, MTRF1, MTX1,
MUL1, MVP, MXD1, MYBBP1A, MYCBP2, MYNN, MYO18A, MYO1F, MYO3A, MYO6, MYO7A, MZT1, N4BP3, NAA16, NAA25, NACC2, NAGA, NANOS3, NAPB, NAPRT, NAXD, NBPF1, NCK2, NCKAP1, NCOA2,
NCOA3, NDC1, NDRG1, NDST1, NECAB3, NECTIN2, NEIL2, NEK3, NEK4, NEK6, NEK9, NELFCD, NES, NF1, NFAM1, NFAT5, NFKB1, NFKB2, NFKBIB, NFKBIE, NFX1, NHERF2, NHSL3, NICOL1, NIFK,
NIPAL2, NKG7, NKIRAS2, NLE1, NLGN4X, NLRC5, NLRP2, NLRP4, NMNAT1, NOC3L, NOP2, NOXRED1, NPR1, NPRL3, NPW, NRARP, NRDC, NRIP1, NRP1, NRXN3, NSD1, NSD3, NSMAF, NSMF, NSRP1,
NSUN2, NSUN4, NT5M, NTHL1, NTN1, NUDCD1, NUDT15, NUDT16L1, NUDT19, NUFIP1, NUP58, NUP98, NXF1, NXF3, OAS1, OBI1, OGFOD2, OGFRL1, OLFML3, ORC5, OTOG, OTUD4, OVCA2, OXR1, P2RX5,
P2RX7, PABPC4L, PAG1, PALM, PARD6G, PARM1, PARP11, PARP4, PARP6, PARVB, PARVG, PATL1, PATL2, PCBP4, PCDH9, PCDHGA12, PCID2, PCK2, PCLO, PCM1, PCYOX1L, PDE3A, PDE3B, PDE6G, PDGFA,
PDGFRB, PDIA5, PDLIM2, PDPK1, PDS5B, PDSS1, PDZD7, PEA15, PECAM1, PEPD, PER2, PFAS, PGAM4, PGAP2, PGBD5, PGM2L1, PHF10, PHF11, PHF20L1, PHF8, PHLDB1, PHOSPHO1, PI4K2A, PIBF1, PIK3C2A,
PIK3R5, PIK3R6, PINX1, PIP5K1A, PIR, PITHD1, PKIG, PKN3, PLAG1, PLAGL1, PLBD2, PLCH1, PLD3, PLEC, PLEK, PLEKHA2, PLEKHA4, PLK1, PLK3, PLOD1, PLPBP, PLTP, PLXDC2, PLXNA1, PNKD,
PNPT1, POC5, POFUT1, POFUT2, POLE2, POLR1D, POLR3A, POLR3C, POLR3D, POLR3G, POLR3GL, POM121, POMK, POU2F2, PPCDC, PPFIA3, PPIE, PPM1L, PPM1M, PPME1, PPP1R16A, PPP2CB, PPP2R2A, PPP2R3C, PPP2R5B,
PPTC7, PRAG1, PRDM5, PRDX2, PRELID3A, PREX2, PRKCB, PRKCSH, PRKDC, PRKRIP1, PRMT5, PROCR, PROSER1, PROSER2, PRPF38B, PRR33, PRRG4, PRRT4, PRSS35, PRSS57, PRTFDC1, PRUNE2, PSMB5, PSMC3IP, PSPC1,
PSPH, PTDSS1, PTPN14, PTPRC, PTPRN2, PTS, PUDP, PUF60, PUM3, PWWP2B, PXDN, PYDC1, PYGM, QRSL1, QSER1, R3HCC1, R3HDML, RAB15, RAB37, RAB3C, RAB3D, RAB3GAP2, RAB4A, RAB7B, RAD21,
RAD54B, RAG2, RALGAPA1, RALGAPA2, RAP1GAP2, RAP2A, RARG, RASA3, RASD2, RASL11A, RASSF1, RB1, RB1CC1, RBL1, RBM15, RBM25, RBM26, RBM47, RBM5, RBMS2, RCBTB2, RCHY1, RCOR1, RCOR2, RDH10,
RECK, RECQL4, REEP4, REEP6, REL, RELB, RELCH, RELL2, REPS1, REV3L, RFC3, RFFL, RFLNB, RFWD3, RFXAP, RGS1, RGS10, RGS16, RGS7, RHBDD1, RHOB, RHOBTB2, RHOBTB3, RHOQ, RHPN1,
RIDA, RINL, RINT1, RIOK3, RIPK2, RMDN1, RNASEH2B, RNF13, RNF148, RNF150, RNF166, RNF25, RNF6, RORB, RPE, RPF2, RPL22L1, RPL26L1, RPP30, RPP40, RPS6KL1, RPTOR, RRP12, RRP1B, RRP36,
RRS1, RSRC2, RTL3, RTL6, RTL8C, RUMY1, RUVBL1, RWDD4, RXRA, RYK, SACS, SAMD11, SAMD4B, SAP18, SARDH, SASH3, SBDS, SBF2, SBNO2, SCCPDH, SCG2, SCMH1, SCRIB, SDC2, SDC4,
SDCBP, SDSL, SEC24A, SEL1L3, SELENOI, SEMA3G, SENP2, SEPSECS, SEPTIN8, SERPINB8, SESN2, SESTD1, SETD1B, SETD3, SETDB1, SFMBT2, SFSWAP, SFTPA2, SGIP1, SGSH, SH2B3, SH2D4A, SH3BP2, SH3GL1, SH3TC1,
SHARPIN, SHCBP1, SHOX2, SHROOM4, SIDT2, SIGLEC10, SKA3, SLAIN1, SLAMF7, SLC12A4, SLC13A5, SLC16A3, SLC16A9, SLC19A1, SLC19A2, SLC20A2, SLC25A15, SLC25A32, SLC25A37, SLC25A4, SLC26A11, SLC30A1, SLC31A2, SLC35B3, SLC35D1,
SLC37A2, SLC38A3, SLC39A1, SLC39A14, SLC3A2, SLC43A1, SLC43A3, SLC45A3, SLC52A2, SLC66A1, SLC6A6, SLC7A1, SLC7A11, SLC7A2, SLC7A7, SLC8B1, SLC9A7, SLC9D1, SLITRK4, SLPI, SMAD7, SMAD9, SMAP2, SMC6, SMCHD1,
SMG5, SMIM10L2B, SMIM19, SMIM30, SMOX, SMTN, SNAI1, SNAP23, SNAPC1, SNAPC4, SNX30, SNX33, SOAT1, SOCS2, SORBS3, SORD, SOS1, SOX7, SP7, SPAG1, SPAG9, SPATA13, SPATC1, SPATS2L, SPEG,
SPIB, SPIDR, SPNS2, SPRY2, SPRYD7, SPTBN2, SQOR, SRPK2, SRSF6, SRSF7, SSH1, SSX2IP, ST6GALNAC4, STAC3, STARD13, STAT3, STK24, STK38L, STK4, STK40, STMN3, STOX2, STPG3, STRBP, STRN,
STRN3, STRN4, STX1A, STX3, STXBP5L, SUCLA2, SUGT1, SULF2, SUPT20H, SUPT6H, SYNJ1, SYNPO2L, SYP, TACC1, TACR1, TAF1, TAF1B, TAF1D, TAF2, TAF4B, TAFA3, TAGAP, TANK, TAOK1, TAPT1,
TBC1D13, TBC1D19, TBC1D31, TBC1D4, TBCD, TBKBP1, TCEAL6, TCEAL9, TCF7L2, TCTA, TCTN1, TDG, TEAD4, TECPR2, TEKT4, TENT4B, TERF1, TET1, TET2, TEX261, TEX30, TFDP1, TFE3, TFEB, TGDS,
TGFA, THADA, THAP3, THAP6, THUMPD2, TICRR, TIE1, TIGD7, TIMM23B, TIMM44, TIMP2, TIRAP, TLCD3A, TLE2, TLK2, TLL2, TLN2, TLR2, TLR4, TLX1, TM2D2, TM7SF2, TM9SF2, TMEM100, TMEM11,
TMEM119, TMEM150A, TMEM169, TMEM181, TMEM255B, TMEM273, TMEM41A, TMEM42, TMEM68, TMEM70, TMIE, TNFAIP2, TNFAIP3, TNFRSF10B, TNFRSF12A, TNFRSF9, TNFSF14, TNKS, TNS1, TNS3, TOE1, TOGARAM1, TOMM34, TOP1MT, TOPBP1,
TOR4A, TOX4, TPCN1, TPD52L2, TPGS1, TPH2, TPP2, TPT1, TRAF3, TRAP1, TRAPPC11, TRAPPC6B, TRAPPC8, TREM1, TREM2, TRHDE, TRIM13, TRIM33, TRIM35, TRIT1, TRMT13, TRMT5, TRMT61A, TRMU, TRPM7,
TSC22D1, TSKU, TSLIG2, TSTD2, TTC24, TTLL1, TTLL4, TTYH2, TUBE1, TUBGCP3, TXLNG, TXNIP, TXNRD2, TYRO3, TYW2, TYW3, TYW5, UAP1L1, UBA5, UBALD1, UBAP2, UBE2J1, UBE2V2, UBIAD1, UBP1,
UBR5, UBXN2B, UBXN7, UBXN8, UCHL3, UFL1, UFM1, UGCG, UGT2B17, ULBP2, UNC13D, UNC79, UPB1, UPF3A, UQCC3, USP12, USP18, USP24, USP25, USP32, USP33, USP36, USP40, USP45, USP47,
USPL1, UST, UTP20, UTP23, UTP4, VAMP8, VAPB, VAV2, VDR, VEGFA, VIRMA, VPS26B, VPS33B, VPS36, VPS37A, VSIR, VWA5B2, VWA8, WASHC5, WBP4, WDFY1, WDFY2, WDFY4, WDR31, WDR55,
WDR74, WHAMM, WLS, WNK4, WNT10B, WRN, WWP1, XBP1, XKR5, XPO4, XPO5, XPO7, XPOT, YARS1, YTHDF3, YY1AP1, ZBTB10, ZC3H13, ZC3H3, ZC3H7A, ZC3HC1, ZDHHC20, ZDHHC23, ZEB2, ZER1,
ZFAND1, ZFHX2, ZFHX3, ZFP3, ZFP41, ZFPM1, ZFTRAF1, ZFYVE16, ZIC2, ZKSCAN1, ZMYM2, ZMYM5, ZNF12, ZNF140, ZNF16, ZNF180, ZNF197, ZNF200, ZNF239, ZNF254, ZNF260, ZNF268, ZNF273, ZNF28, ZNF280C,
ZNF326, ZNF34, ZNF343, ZNF358, ZNF41, ZNF410, ZNF420, ZNF423, ZNF429, ZNF441, ZNF451, ZNF460, ZNF467, ZNF469, ZNF506, ZNF507, ZNF516, ZNF518B, ZNF551, ZNF569, ZNF572, ZNF577, ZNF583, ZNF584, ZNF594,
ZNF609, ZNF623, ZNF649, ZNF669, ZNF670, ZNF675, ZNF678, ZNF696, ZNF697, ZNF7, ZNF706, ZNF709, ZNF724, ZNF780A, ZNF782, ZNF790, ZNF827, ZNF85, ZNF879, ZNF92, ZNF93, ZPR1, ZRANB1, ZSCAN12, ZSCAN9,
ZSWIM9, ZZEF1
